Organism: Homo sapiens
Source: CytoSig, expression response to cytokine treatment

Most responsive genes, best first:
1. Up: EGR1, TNFRSF12A, EGR2, GEM, DUSP5, GADD45A, CHST11, JUNB, TPD52L1, IRS2, ADAM9, IER2, S100A10, FOSL1, DDIT3, IER3, STAT1, PELI2, PHLDA2, MAP3K14, C3orf52, PHLDA1, SPATS2L, B3GALT2, CBFB, GADD45B, IL1RAP, GALNT7, PRSS23, PDP1, MAFF, RGS2, TRIB2, HIVEP3, SOWAHC, EDN1, HBEGF, NRP1, SLC30A1, PPL, KLF6, NAB2, SEC24D, HOMER1, SERPINB8, MAMLD1, MAK16, PPP1R15A, MYL12A, UBL3, SPRED2, SPTB, NIPA2, ARHGDIB, PLP2, MCL1, GADD45G, EZR, DUSP4, VEGFA, SCN1B, TIPARP, MAFG, PHTF2, BTG2, GABPB1, PER2, DCBLD2, MYLIP, ATP2B4, CSNK1A1, FOXO1, CD63, ARL4D, FABP3, MFSD6, TFE3, TUBA4A, ULBP2, ENPP4, SIRPA, RPF1, CRY1, DDX21, FDX1, GJC1, TRA2B, HPRT1, ERF, DNAJA2, BTG3, F2R, ATF1, TOP1, NPM1, UTP18, CAST, TSPAN5, B4GALT6, RALB, SCN5A, PNO1, DEGS1, ATP1B1, IL13RA1, IDI1, RGL2, IPO8, UBR7, PRKAA1, BRIX1, ZYX, ERO1A, SOAT1, HEXB, MFGE8, RAD23B, SRF, TCF7, NT5DC3, KIF20B, SMC5, BTAF1, RRS1, ARPC2, CDC37L1, PSMD12, PRKCI, HIC1, TRIM44, NPAS2, ERP44, ATG16L1, KTN1, RNF6, PIM1, YKT6, HABP4, UCHL3, RAD1, PJA1, GSN, GORASP1, SERPINE2, LIMA1, NPTX1, LZTS1, GLRX2, PPP2R2A, CCT2, SLC19A2, LIG4, KDM7A, LSM12, GAR1, PXN, YRDC, AMD1, ETF1, PRPS2, ABCD3, MRPL19, TMEM214, SMARCA1, CLTB, GPR137B, EMC7, PLPP3, HMGCS1, CLDND1, COPB1, STK26, ARMCX2, CCT5, MRTO4, DNMT1, FAM169A, ACTB, NAP1L3, ELOVL6, KCMF1, CTSB, CLPX, CAMSAP1, ZFP36, TRIM33, HNRNPD, RHEB, YES1, MAFK, DDX18, RNF10, PLAA, SH2B3, PGAP1, RIOK3, ING1, SLC35G2, YOD1, SEH1L, ECD, TMEM41B, GAS2L1, NDUFAF7, UTP3, GLUL, FERMT2, PMM2, IFT57, AGPAT2, TRAM2, CD2BP2, SS18, MRPL20, COQ10B, SFPQ, NUDT15, MOAP1, TPMT, PNN, XPO6, PIAS2, RNFT1, PRMT3, EEA1, SHMT2, CNIH4, PTS, TIMM10B, DNAJC2, STRAP, MOSPD2, EMC8, SRSF3, KLF13, TPP2, KRAS, FASTKD2, KPNB1, RECQL, SRSF5, EMD, EHD4, PAK1IP1, FBXW7, CENPN, VAPA, YPEL5, NOLC1, EIF6, DONSON, SAR1B, SIAH2, PVR, SERINC3, KCTD9, ARID5B, NUP54, SH3BGRL3, TRMT11, PDZD8, PFKFB3, EIF2B4, SPDL1, CSGALNACT2, EIF4G1, PTCD3, RAB5A, SCML1, PLEKHF2, TRAPPC9, SRRT, FAM98A, SMS, QKI, CNBP, MKLN1, EGR3, TRAM1, EIF2S1, PSME4
2. Down: G0S2, DTX4, PLXNC1, TEF, SLC25A6, KIF4A, CDC42EP4, PNRC1, TXNIP, RPS16, CDON, LDB1, RPS3, PPDPF, CELF2, EEF1A1, TNFAIP3, RAB30, RPS15A, EEF2, ETHE1, ING4, FTL, GGH, ACVR2B, C2orf68, SLC12A6, SOX12, MT1F, RPLP0, IGBP1, BOLA1, RPS11, HDAC11, MXI1, TNKS, TUBA1A, DGCR6L, CYP2R1, RPL30, RPS19, RPL3, RPL34, NFKBIA, DDIT4, RPL29, RPLP2, RPL31, PRMT2, ATXN7L1, RPL27A, ETFB, PDE7B, EEF1D, ARSD, PIK3R3, TTLL1, RSAD1, EZH2, MCF2L, RPS14, PLCXD1, STMN1, FADD, TPX2, HECTD4, ARHGEF2, PIK3C2B, CAPN7, IFFO1, BANP, MICAL3, TBC1D4, MAF, MCOLN1, ZNF606, ZWINT, FAM110B, PABPC1, RPS29, SMARCAL1, ACAD10, ZNF362, RABEP2, STX7, VASH2, EIF4B, SLC29A1, RCAN3, PDE4D, CDK5R1, PDPR, RPL15, ABAT, PCBP4, RAPGEF6, RPL10A, DCAF8, SMAD9, TRIP11, RUSC1, DFFB, KAT6B, PSAP, RPS4X, ZMYND8, ZSCAN9, CABYR, RRAGB, NIPSNAP1, RPL19, SDC3, ACVR1B, RAPGEF2, ZNF444, SEMA6C, LIN7B, CACFD1, C11orf1, POLRMT, POLH, HERC2, CLTCL1, ARL2BP, ULK1, FAM89B, CTIF, CDK5, RASSF2, CARD8, FSTL3, AP3M2, GIPC1, SH3BGRL, RPS6, COPE, DCTN2, LRRC20, NCOA3, LPXN, MOSPD3, FANCL, GCNT1, UBTF, ENC1, ACOT13, DSN1, KCTD12, ZNF33B, NUBP2, STK11, GAMT, CCDC85B, SLC29A3, ZNF212, KIAA0586, TUBB, LPCAT1, HINFP, KANSL1L, VPS72, BRD3, PCK2, PLXNA1, DECR2, KSR1, SGF29, LNPEP, TTC31, RPAP2, PCSK5, ABCC10, PBX3, AK1, EYA3, AKAP13, SERPINI1, ZKSCAN1, VPS13B, PUS7L, SLC38A6, VEZF1, THAP3, TSR3, TIA1, CRMP1, KIF16B, UBA52, APOLD1, MPP5, KBTBD4, TRIM32, STK16, RPS28, LIAS, EIF3F, RPL11, GPR68, NFS1, NOTCH3, FAM53B, CBFA2T2, CELSR2, MAP1B, RPS9, LSM2, FBXL18, TBC1D31, SLC50A1, BDH2, OSBPL8, HSDL2, DPH5, TBC1D8, RPL22, CCDC22, IGF1R, CHN1, HPS5

Cytokine: BDNF